CPC006 PC3 24H-akti-1/2-9.1
Homo sapiens, Enrichr library LINCS L1000 Chem Pert

Set type: genes differentially expressed after treatment with a drug or compound
Resource: https://clue.io/

Up-regulated or higher (138):
- QKI (QKI, KH domain containing RNA binding)
- TAPBPL (TAP binding protein like)
- CYP2E1 (cytochrome P450 family 2 subfamily E member 1)
- HDAC6 (histone deacetylase 6)
- RAD50 (RAD50 double strand break repair protein)
- RSU1 (Ras suppressor protein 1)
- FOXM1 (forkhead box M1)
- GBE1 (1,4-alpha-glucan branching enzyme 1)
- PLS1 (plastin 1)
- ENDOU (endonuclease, poly(U) specific)
- ITGB1BP1 (integrin subunit beta 1 binding protein 1)
- BATF (basic leucine zipper ATF-like transcription factor)
- DBH (dopamine beta-hydroxylase)
- DSG2 (desmoglein 2)
- PPP1R14B (protein phosphatase 1 regulatory inhibitor subunit 14B)
- CRYGB (crystallin gamma B)
- TJAP1 (tight junction associated protein 1)
- SMARCA4 (SWI/SNF related BAF chromatin remodeling complex subunit ATPase 4)
- GNG5 (G protein subunit gamma 5)
- KLHL9 (kelch like family member 9)
- ARID4B (AT-rich interaction domain 4B)
- NAXD (NAD(P)HX dehydratase)
- CLN5 (CLN5 lysosomal BMP synthase)
- DUSP22 (dual specificity phosphatase 22)
- VAMP2 (vesicle associated membrane protein 2)
- CCDC144A (coiled-coil domain containing 144A)
- DPF2 (double PHD fingers 2)
- CASP6 (caspase 6)
- CRH (corticotropin releasing hormone)
- BRD3OS (BRD3 opposite strand)
- LONP2 (lon peptidase 2, peroxisomal)
- CTNNAL1 (catenin alpha like 1)
- CHAC1 (ChaC glutathione specific gamma-glutamylcyclotransferase 1)
- CASP10 (caspase 10)
- ABL1 (ABL proto-oncogene 1, non-receptor tyrosine kinase)
- GMNN (geminin DNA replication inhibitor)
- CCKBR (cholecystokinin B receptor)
- RELB (RELB proto-oncogene, NF-kB subunit)
- ZNF839 (zinc finger protein 839)
- PROM1 (prominin 1)
- ANXA2P2 (annexin A2 pseudogene 2)
- CACNB2 (calcium voltage-gated channel auxiliary subunit beta 2)
- CACNA1D (calcium voltage-gated channel subunit alpha1 D)
- CDH3 (cadherin 3)
- ITGA2 (integrin subunit alpha 2)
- ABCE1 (ATP binding cassette subfamily E member 1)
- EP400 (E1A binding protein p400)
- ABI2 (abl interactor 2)
- KCNJ5 (potassium inwardly rectifying channel subfamily J member 5)
- ANXA2P1 (annexin A2 pseudogene 1)
- CACYBP (calcyclin binding protein)
- KIAA0894
- ASAP2 (ArfGAP with SH3 domain, ankyrin repeat and PH domain 2)
- KBTBD11 (kelch repeat and BTB domain containing 11)
- EI24 (EI24 autophagy associated transmembrane protein)
- CRYZ (crystallin zeta)
- CAPG (capping actin protein, gelsolin like)
- ALDH1L1 (aldehyde dehydrogenase 1 family member L1)
- HK1 (hexokinase 1)
- CLPX (caseinolytic mitochondrial matrix peptidase chaperone subunit X)
- NR3C1 (nuclear receptor subfamily 3 group C member 1)
- DMPK (DM1 protein kinase)
- ASPHD1 (aspartate beta-hydroxylase domain containing 1)
- TCP11L1 (t-complex 11 like 1)
- GRM4 (glutamate metabotropic receptor 4)
- BET1 (Bet1 golgi vesicular membrane trafficking protein)
- GNA11 (G protein subunit alpha 11)
- ASB4 (ankyrin repeat and SOCS box containing 4)
- RAE1 (ribonucleic acid export 1)
- IFI16 (interferon gamma inducible protein 16)
- IFI44L (interferon induced protein 44 like)
- SNCA (synuclein alpha)
- CD63 (CD63 molecule)
- GPR161 (G protein-coupled receptor 161)
- CBFA2T2 (CBFA2/RUNX1 partner transcriptional co-repressor 2)
- CYLD (CYLD lysine 63 deubiquitinase)
- MAGOHB (mago homolog B, exon junction complex subunit)
- CAPN6 (calpain 6)
- MLEC (malectin)
- CHRDL1 (chordin like 1)
- BMAL1 (basic helix-loop-helix ARNT like 1)
- CA3 (carbonic anhydrase 3)
- EXOSC4 (exosome component 4)
- GNAI2 (G protein subunit alpha i2)
- HRH1 (histamine receptor H1)
- CLDN18 (claudin 18)
- ATF2 (activating transcription factor 2)
- ARHGAP28 (Rho GTPase activating protein 28)
- CDC20 (cell division cycle 20)
- IFNGR1 (interferon gamma receptor 1)
- GNB5 (G protein subunit beta 5)
- EXD3 (exonuclease 3'-5' domain containing 3)
- PPFIBP1 (PPFIB scaffold protein 1)
- JAG2 (jagged canonical Notch ligand 2)
- COPS8 (COP9 signalosome subunit 8)
- AK2 (adenylate kinase 2)
- DEFB1 (defensin beta 1)
- MEAK7 (MTOR associated protein MEAK7)
- SHC1 (SHC adaptor protein 1)
- CA12 (carbonic anhydrase 12)
- ZNRF4 (zinc and ring finger 4)
- DCPH1 (damage control phosphatase 1)
- CFAP45 (cilia and flagella associated protein 45)
- GCLC (glutamate-cysteine ligase catalytic subunit)
- DLGAP1 (DLG associated protein 1)
- C1QB (complement C1q B chain)
- BRCA1 (BRCA1 DNA repair associated)
- ADAP1 (ArfGAP with dual PH domains 1)
- MARS1 (methionyl-tRNA synthetase 1)
- CAPN10 (calpain 10)
- DLGAP4 (DLG associated protein 4)
- ITGBL1 (integrin subunit beta like 1)
- CACNA1G (calcium voltage-gated channel subunit alpha1 G)
- L1CAM (L1 cell adhesion molecule)
- EYA2 (EYA transcriptional coactivator and phosphatase 2)
- VIPAS39 (VPS33B interacting protein, apical-basolateral polarity regulator, spe-39 homolog)
- ATP2A3 (ATPase sarcoplasmic/endoplasmic reticulum Ca2+ transporting 3)
- HSPA1L (heat shock protein family A (Hsp70) member 1 like)
- APOF (apolipoprotein F)
- JPT2 (Jupiter microtubule associated homolog 2)
- CNOT3 (CCR4-NOT transcription complex subunit 3)
- ZNF451 (zinc finger protein 451)
- WSB1 (WD repeat and SOCS box containing 1)
- COPS7B (COP9 signalosome subunit 7B)
- CCR9 (C-C motif chemokine receptor 9)
- PRR14 (proline rich 14)
- DST (dystonin)
- HERC5 (HECT and RLD domain containing E3 ubiquitin protein ligase 5)
- CLN3 (CLN3 lysosomal/endosomal transmembrane protein, battenin)
- CCNA2 (cyclin A2)
- FBXO11 (F-box protein 11)
- BTF3P11 (basic transcription factor 3 pseudogene 11)
- POLR1HASP (POLR1H antisense, pseudogene)
- NOTCH1 (notch receptor 1)
- NAP1L1 (nucleosome assembly protein 1 like 1)
- GAR1 (GAR1 ribonucleoprotein)
- DYNLT3 (dynein light chain Tctex-type 3)
- CA4 (carbonic anhydrase 4)

Down-regulated or lower (89):
AADAC, AAGAB, ADCY2, ADRB3, AKT1, AMH, ANXA11, ARFIP1, ARFRP1, ASAP3, ASB1, ATP6V1A, B4GALT7, BABAM2, BACH1, BCL7A, BMP15, BRD3, CALML4, CASK, CCNB1, CD47, CDC14A, CDC16, CDH18,
CDKL5, CDKN2D, CETP, CGRRF1, CHAT, CNIH1, CNOT2, COL11A2, CREBBP, CREBZF, CROCC, DAXX, DCUN1D4, DEGS1, DRAM1, DSCC1, DTNB, EDF1, EED, EGFR, EIF4ENIF1, EIF4G1, EXOSC4, FAM215A, FERMT2,
FGF18, FOLH1, FPGT, FUBP1, FXYD3, GFI1B, GMIP, GNA14, GNAS, GP9, GPX7, GTF2H5, GTPBP4, GUCY1A2, H2AC6, HMGCS1, IL12RB2, ITIH4, KIFBP, LDHC, MYL9, NENF, NOP14-AS1, OXCT1, PAFAH1B3,
PTPRC, PUM2, PVRIG, RALGDS, SLC2A6, SMC4, STAT5B, STIMATE, TNIP1, TRAM2, UBE3B, USP7, ZSCAN2, ZSWIM1
